Organism: Homo sapiens
Source: Harmonizome dataset CMAP Signatures of Differentially Expressed Genes for Small Molecules
Set type: small molecule perturbation
Association: gene-small molecule associations by differential expression of gene following small molecule perturbation
Measurement: gene expression by microarray

Increased expression (99):
- ABHD3 (abhydrolase domain containing 3, phospholipase)
- ACTR3B (actin related protein 3B)
- AMDHD2 (amidohydrolase domain containing 2)
- ANKRD26 (ankyrin repeat domain 26)
- APBB1IP (amyloid beta precursor protein binding family B member 1 interacting protein)
- ARRB1 (arrestin beta 1)
- ATG3 (autophagy related 3)
- BCKDHB (branched chain keto acid dehydrogenase E1 subunit beta)
- BICRA (BRD4 interacting chromatin remodeling complex associated protein)
- C1orf35 (chromosome 1 open reading frame 35)
- C8orf44 (chromosome 8 putative open reading frame 44)
- CASP10 (caspase 10)
- CBL (Cbl proto-oncogene)
- CBX4 (chromobox 4)
- CCNG2 (cyclin G2)
- CD59 (CD59 molecule (CD59 blood group))
- COL1A1 (collagen type I alpha 1 chain)
- CSF1 (colony stimulating factor 1)
- CSGALNACT1 (chondroitin sulfate N-acetylgalactosaminyltransferase 1)
- DNAJB12 (DnaJ heat shock protein family (Hsp40) member B12)
- DZIP1 (DAZ interacting zinc finger protein 1)
- ELOVL5 (ELOVL fatty acid elongase 5)
- EMILIN2 (elastin microfibril interfacer 2)
- ERP44 (endoplasmic reticulum protein 44)
- EXOC7 (exocyst complex component 7)
- FAM3A (FAM3 metabolism regulating signaling molecule A)
- FES (FES proto-oncogene, tyrosine kinase)
- FZD6 (frizzled class receptor 6)
- GALNT2 (polypeptide N-acetylgalactosaminyltransferase 2)
- GAR1 (GAR1 ribonucleoprotein)
- GDPD3 (glycerophosphodiester phosphodiesterase domain containing 3)
- GNS (glucosamine (N-acetyl)-6-sulfatase)
- GOLGA1 (golgin A1)
- GTF2F2 (general transcription factor IIF subunit 2)
- GUSBP3 (GUSB pseudogene 3)
- HAAO (3-hydroxyanthranilate 3,4-dioxygenase)
- HEXIM1 (HEXIM P-TEFb complex subunit 1)
- HMGN5 (high mobility group nucleosome binding domain 5)
- HNRNPUL2 (heterogeneous nuclear ribonucleoprotein U like 2)
- HROB (homologous recombination factor with OB-fold)
- IL11 (interleukin 11)
- INPP4A (inositol polyphosphate-4-phosphatase type I A)
- KCNAB2 (potassium voltage-gated channel subfamily A regulatory beta subunit 2)
- L3MBTL1 (L3MBTL histone methyl-lysine binding protein 1)
- LPAR2 (lysophosphatidic acid receptor 2)
- MAP2K3 (mitogen-activated protein kinase kinase 3)
- MAP2K5 (mitogen-activated protein kinase kinase 5)
- MAP4K5 (mitogen-activated protein kinase kinase kinase kinase 5)
- MAPK14 (mitogen-activated protein kinase 14)
- MAZ (MYC associated zinc finger protein)
- MT1HL1 (metallothionein 1H like 1)
- MTARC1 (mitochondrial amidoxime reducing component 1)
- NDE1 (nudE neurodevelopment protein 1)
- NEIL3 (nei like DNA glycosylase 3)
- NF1 (neurofibromin 1)
- NFKBIB (NFKB inhibitor beta)
- NPIPB3 (nuclear pore complex interacting protein family member B3)
- PAK1 (p21 (RAC1) activated kinase 1)
- PAQR3 (progestin and adipoQ receptor family member 3)
- PBXIP1 (PBX homeobox interacting protein 1)
- PCSK6 (proprotein convertase subtilisin/kexin type 6)
- PDLIM7 (PDZ and LIM domain 7)
- PIN1 (peptidylprolyl cis/trans isomerase, NIMA-interacting 1)
- PMFBP1 (polyamine modulated factor 1 binding protein 1)
- POLR1F (RNA polymerase I subunit F)
- PRAF2 (PRA1 domain family member 2)
- PRDX2 (peroxiredoxin 2)
- PRIM2 (DNA primase subunit 2)
- PTPRA (protein tyrosine phosphatase receptor type A)
- PTPRN2 (protein tyrosine phosphatase receptor type N2)
- PVR (PVR cell adhesion molecule)
- RARS1 (arginyl-tRNA synthetase 1)
- RHOBTB2 (Rho related BTB domain containing 2)
- RNPS1 (RNA binding protein with serine rich domain 1)
- RPL35A (ribosomal protein L35a)
- RPP25 (ribonuclease P/MRP subunit p25)
- SIGLEC7 (sialic acid binding Ig like lectin 7)
- SLC35E2A (solute carrier family 35 member E2A (pseudogene))
- SLC38A7 (solute carrier family 38 member 7)
- SLC48A1 (solute carrier family 48 member 1)
- SMG7 (SMG7 nonsense mediated mRNA decay factor)
- SNX15 (sorting nexin 15)
- SOX12 (SRY-box transcription factor 12)
- SRCAP (Snf2 related CREBBP activator protein)
- TCN1 (transcobalamin 1)
- TFR2 (transferrin receptor 2)
- TGM5 (transglutaminase 5)
- TOGARAM1 (TOG array regulator of axonemal microtubules 1)
- TRAK1 (trafficking kinesin protein 1)
- TRD (T cell receptor delta locus)
- TRMT61A (tRNA methyltransferase 61A)
- USP22 (ubiquitin specific peptidase 22)
- UTY (ubiquitously transcribed tetratricopeptide repeat containing, Y-linked)
- WAS (WASP actin nucleation promoting factor)
- WDTC1 (WD and tetratricopeptide repeats 1)
- ZBTB40 (zinc finger and BTB domain containing 40)
- ZMYM2 (zinc finger MYM-type containing 2)
- ZNF202 (zinc finger protein 202)
- ZNF224 (zinc finger protein 224)

Decreased expression (99):
- ACP3 (acid phosphatase 3)
- ACTR8 (actin related protein 8)
- AGBL5 (AGBL carboxypeptidase 5)
- AP5S1 (adaptor related protein complex 5 subunit sigma 1)
- APH1B (aph-1B gamma-secretase subunit)
- ARMC6 (armadillo repeat containing 6)
- ARMC7 (armadillo repeat containing 7)
- ASAP1-IT1 (ASAP1 intronic transcript 1)
- AVPI1 (arginine vasopressin induced 1)
- BACE1 (beta-secretase 1)
- BPNT2 (3'(2'), 5'-bisphosphate nucleotidase 2)
- C2CD2 (C2 calcium dependent domain containing 2)
- CENPT (centromere protein T)
- CHRNA5 (cholinergic receptor nicotinic alpha 5 subunit)
- CHST10 (carbohydrate sulfotransferase 10)
- CIAO3 (cytosolic iron-sulfur assembly component 3)
- CIDEC (cell death inducing DFFA like effector c)
- CTNNBL1 (catenin beta like 1)
- CYP17A1 (cytochrome P450 family 17 subfamily A member 1)
- DEPDC5 (DEP domain containing 5, GATOR1 subcomplex subunit)
- DNAJB2 (DnaJ heat shock protein family (Hsp40) member B2)
- DNAJC1 (DnaJ heat shock protein family (Hsp40) member C1)
- ECI2 (enoyl-CoA delta isomerase 2)
- ENTPD7 (ectonucleoside triphosphate diphosphohydrolase 7)
- FANCF (FA complementation group F)
- FMO4 (flavin containing dimethylaniline monoxygenase 4)
- GIPC1 (GIPC PDZ domain containing family member 1)
- H2BC10 (H2B clustered histone 10)
- HERC6 (HECT and RLD domain containing E3 ubiquitin protein ligase family member 6)
- HP (haptoglobin)
- IFI44L (interferon induced protein 44 like)
- IFIT1 (interferon induced protein with tetratricopeptide repeats 1)
- KDM8 (lysine demethylase 8 (putative))
- KIFC1 (kinesin family member C1)
- LAIR2 (leukocyte associated immunoglobulin like receptor 2)
- LILRA6 (leukocyte immunoglobulin like receptor A6)
- LINC00260 (long independently transcribed non-coding RNA 260)
- LYPLA2P1 (LYPLA2 pseudogene 1)
- MACF1 (microtubule actin crosslinking factor 1)
- MBOAT2 (membrane bound glycerophospholipid O-acyltransferase 2)
- MOCOS (molybdenum cofactor sulfurase)
- MRNIP (MRN complex interacting protein)
- MRPL44 (mitochondrial ribosomal protein L44)
- MX1 (MX dynamin like GTPase 1)
- MYO5C (myosin VC)
- NHERF1 (NHERF family PDZ scaffold protein 1)
- OAS3 (2'-5'-oligoadenylate synthetase 3)
- PADI2 (peptidyl arginine deiminase 2)
- PAFAH1B2 (platelet activating factor acetylhydrolase 1b catalytic subunit 2)
- PARG (poly(ADP-ribose) glycohydrolase)
- PFDN1 (prefoldin subunit 1)
- PHC1 (polyhomeotic homolog 1)
- PHKG2 (phosphorylase kinase catalytic subunit gamma 2)
- PIM2 (Pim-2 proto-oncogene, serine/threonine kinase)
- PLTP (phospholipid transfer protein)
- PNOC (prepronociceptin)
- PRKAB2 (protein kinase AMP-activated non-catalytic subunit beta 2)
- PRR7 (proline rich 7, synaptic)
- PTCD2 (pentatricopeptide repeat domain 2)
- RNF113A (ring finger protein 113A)
- RNF126P1 (ring finger protein 126 pseudogene 1)
- RNF141 (ring finger protein 141)
- RNF167 (ring finger protein 167)
- RNPEPL1 (arginyl aminopeptidase like 1)
- RPL23AP32 (ribosomal protein L23a pseudogene 32)
- RTL8C (retrotransposon Gag like 8C)
- RWDD2A (RWD domain containing 2A)
- SHPK (sedoheptulokinase)
- SIK1 (salt inducible kinase 1)
- SLC25A22 (solute carrier family 25 member 22)
- SLC2A9 (solute carrier family 2 member 9)
- SNRPN (small nuclear ribonucleoprotein polypeptide N)
- SPECC1L (sperm antigen with calponin homology and coiled-coil domains 1 like)
- STBD1 (starch binding domain 1)
- SURF2 (surfeit 2)
- TAF15 (TATA-box binding protein associated factor 15)
- TEC (tec protein tyrosine kinase)
- TEDC2 (tubulin epsilon and delta complex 2)
- TFAP4 (transcription factor AP-4)
- TLCD3A (TLC domain containing 3A)
- TM7SF2 (transmembrane 7 superfamily member 2)
- TMEM140 (transmembrane protein 140)
- TMEM184B (transmembrane protein 184B)
- TNFRSF12A (TNF receptor superfamily member 12A)
- TRIM16 (tripartite motif containing 16)
- TRIM22 (tripartite motif containing 22)
- TTC4 (tetratricopeptide repeat domain 4)
- UBE2NL (ubiquitin conjugating enzyme E2 N like (gene/pseudogene))
- ULK1 (unc-51 like autophagy activating kinase 1)
- UNC119 (unc-119 lipid binding chaperone)
- USB1 (U6 snRNA biogenesis phosphodiesterase 1)
- USP36 (ubiquitin specific peptidase 36)
- XAB2 (XPA binding protein 2)
- XRCC3 (X-ray repair cross complementing 3)
- ZCWPW1 (zinc finger CW-type and PWWP domain containing 1)
- ZNF137P (zinc finger protein 137, pseudogene)
- ZNF574 (zinc finger protein 574)
- ZNF671 (zinc finger protein 671)
- ZNF768 (zinc finger protein 768)

Gene list: homatropine-1848
